Organism: Homo sapiens
Source: CM4AI KOLF21J CRISPRi Gene Perturbation Atlas, Harmonizome

Up-regulated genes (323):
KLHL10, ACTA2, SLC9A2, NR4A3, ANGPTL4, B3GNT8, MS4A6E, TFPI, ISM2, LSM14A, PLEKHD1, CCDC78, EPHA3, HCST, GNAT2, NIPSNAP3B, ACSL1, CDH10, MPC1, PAEP, ABCC11, MMP3, USB1, GOLGA6L10, GTF3C5,
RAG1, PYCR3, MCPH1, GDF5, OAZ3, FAM153A, THEM4, EIF2S3B, DEPDC5, H2AC13, CELA3B, MAGI2, NHLRC4, HYAL3, DACH1, PLCZ1, SFTA2, NT5E, BBS2, COLEC11, RNF212B, EFCAB5, MSC, BAHCC1, ANKRD18B,
TMEM190, SLC5A4, ZSWIM1, AKAP14, P2RY11, CLEC19A, UBE2O, TLDC2, PRSS53, SLC35D3, FGF18, ITGA11, PECAM1, HTR3A, HIGD1C, ATP6V1G2, LRRIQ1, TCIRG1, HAPLN4, CRX, SYT15B, CD300A, CCDC159, EFHD1, SOAT2,
POTEF, MRPL55, MATCAP2, IL5, BORA, NBPF8, PDZD9, MTERF2, KLK5, C5orf58, PSORS1C2, KREMEN2, ZMYND10, ZC3H12A, ZNF532, NPIPA6, TAFA1, SULT1A2, PDZRN4, BCL2A1, OR52E5, ZNF658, SCNN1D, CALHM2, LCNL1,
USF1, C19orf85, POPDC3, YPEL4, TJP3, TCF24, ACRBP, C16orf54, IL5RA, SLC6A12, BTK, PLA2G3, PFKFB1, MICAL2, ABCB8, LILRB3, KLK10, DMTN, SPATA9, RUNDC3B, H4C14, CTXND1, SPICE1, EFEMP2, SPDEF,
MOK, ECE2, DNAJB7, MARCOL, BRME1, MCMBP, C1orf53, CSGALNACT1, FCRL5, ISL2, GJA4, SLC25A41, ZNF436, DNAAF8, TP53INP2, KCNK2, PPP1R7, TMEM150B, EPHB3, ZBTB47, RIN1, SEC14L4, VMA12, TEKTIP1, RBM44,
CARMIL2, DNAJB13, SPINK6, METTL18, RAD9B, AP5S1, SCRN1, DRC5, GYPB, ST18, PPP1R3G, ENTPD3, H2BC12, PGBDF, MEIS1, TBX6, GLIPR1, SLC6A4, CORO6, CPO, PABPC1L2A, AP4E1, SYNPO2L, CASS4, CLCN2,
ESRRG, SPNS2, ZNF541, RIGI, IL17B, XK, KLHL1, CHCHD10, ASTL, NXPE4, KCTD21, H3C12, MYH7B, XPNPEP3, SPAG6, GOLGA6B, ADRA1B, C8orf74, TUBA3E, ESS2, SLC25A34, MRPL53, HIGD1B, TPTE2, PTPRN,
SLC1A2, PTGS1, RBM20, CTSF, CHP2, KCNK7, FAM90A1, BLOC1S3, ADAMTS5, OR10A2, RSAD2, KLK6, PRSS22, VWA5B2, DOCK8, DMRTB1, E4F1, RADX, ADIRF, LENG9, TMEM234, CALR3, GRHL3, RABL2A, ACP5,
PLEKHN1, FBP1, DDX19A, CLUH, RTL5, CFAP119, TIGD2, PCSK1, NELFA, GPR55, GOLGA1, SNAI2, PRSS3, LRRC8E, NWD1, TNS4, NEURL2, IRF9, GPR146, CIDEA, ACMSD, FOXN4, PAIP1, APCDD1, APOBEC3H,
ZNF324B, CYP27B1, MORN5, TEX46, MYO18B, TINCR, FOXO6, PCDHGA4, TPH2, ACVRL1, AOC1, ATP1A4, BRINP2, SMKR1, AKR1C1, PRAM1, EBF1, OXTR, NXPH3, ZNF362, DLL4, CALCA, ARGFX, PRRT1B, HHEX,
RPIA, OR2B11, CXCR5, NLRC4, OAS3, CNR1, BBS12, SPATA45, KCND1, SCNN1G, SYCE2, OVGP1, TMEM143, PNMA6A, LTB4R2, SLC12A3, GH2, NGFR, SEL1L2, ARHGAP20, ZFP28, GPR183, SGCG, TNS2, DPRX,
TCOF1, EXO5, GPRASP3, KIAA1755, ZNF792, ANO4, ZNG1B, AMIGO1, PCDHGB2, C17orf114, CDH6, BOC, SLC4A10, SMOC1, LY6H, WFDC1, OXER1, MYLK4, BAALC, GMPPA, ECT2L, CLDN23, MYOCOS

Silenced gene: PSMA4
